BRD-A89337244_PD 102807_VCAP_24.0_h_10.0_um
Homo sapiens, Harmonizome dataset LINCS L1000 CMAP Signatures of Differentially Expressed Genes for Small Molecules

Set type: small molecule perturbation
Association: gene-small molecule associations by differential expression of gene following small molecule perturbation
Measurement: gene expression by L1000 assay

Increased expression (44):
- LSS (lanosterol synthase)
- PRTN3 (proteinase 3)
- MSMO1 (methylsterol monooxygenase 1)
- HMGCS1 (3-hydroxy-3-methylglutaryl-CoA synthase 1)
- ROBO1 (roundabout guidance receptor 1)
- TIMP3 (TIMP metallopeptidase inhibitor 3)
- COLEC12 (collectin subfamily member 12)
- AARS1 (alanyl-tRNA synthetase 1)
- SLC7A1 (solute carrier family 7 member 1)
- SQLE (squalene epoxidase)
- STMN2 (stathmin 2)
- IARS1 (isoleucyl-tRNA synthetase 1)
- ELAVL1 (ELAV like RNA binding protein 1)
- THBS2 (thrombospondin 2)
- EMP1 (epithelial membrane protein 1)
- NEFL (neurofilament light chain)
- TPM4 (tropomyosin 4)
- SERPINB2 (serpin family B member 2)
- FDPS (farnesyl diphosphate synthase)
- DHCR24 (24-dehydrocholesterol reductase)
- IDI1 (isopentenyl-diphosphate delta isomerase 1)
- CDK6 (cyclin dependent kinase 6)
- DDIT4 (DNA damage inducible transcript 4)
- COL16A1 (collagen type XVI alpha 1 chain)
- KLF9 (KLF transcription factor 9)
- CLIC4 (CLIC family member 4)
- CDH11 (cadherin 11)
- SNAP25 (synaptosome associated protein 25)
- SLC2A5 (solute carrier family 2 member 5)
- DHCR7 (7-dehydrocholesterol reductase)
- VEGFA (vascular endothelial growth factor A)
- CBS (cystathionine beta-synthase)
- MARCHF6 (membrane associated ring-CH-type finger 6)
- SLC7A11 (solute carrier family 7 member 11)
- DOK5 (docking protein 5)
- SCG2 (secretogranin II)
- LDLR (low density lipoprotein receptor)
- FDFT1 (farnesyl-diphosphate farnesyltransferase 1)
- INSIG1 (insulin induced gene 1)
- SRC (SRC proto-oncogene, non-receptor tyrosine kinase)
- INHBA (inhibin subunit beta A)
- LPIN1 (lipin 1)
- NUPR1 (nuclear protein 1, transcriptional regulator)
- SCD (stearoyl-CoA desaturase)

Decreased expression (43):
1060P11.3, ALDH1A1, ATP1B1, CARHSP1, CCL19, CCR2, CD52, CD59, CDH1, CLU, COCH, CRIP2, CYP26B1, DNASE1L3, H1-2, H4C3, HHEX, HSPA8, HSPH1, ID1, IGF1R, IGFBP7, MDK, NELL2, NPY1R,
NXN, PDE2A, PLK1, PLK2, PRKAR2B, RBM34, RBP4, RGS2, S100A8, S100A9, SLC27A2, TAX1BP3, TCF4, TGFBR2, TOB1, TSPAN4, UGCG, VAMP8
